CPC003 HCC515 24H-tc 2559 difumarate-10.0
Homo sapiens, Enrichr library LINCS L1000 Chem Pert

Set type: genes differentially expressed after treatment with a drug or compound
Resource: https://clue.io/

Up-regulated or higher (64):
- AAGAB (alpha and gamma adaptin binding protein)
- AASS (aminoadipate-semialdehyde synthase)
- ABCA4 (ATP binding cassette subfamily A member 4)
- ANK2 (ankyrin 2)
- APEH (acylaminoacyl-peptide hydrolase)
- APMAP (adipocyte plasma membrane associated protein)
- ARSD (arylsulfatase D)
- ASPN (asporin)
- ATP5PO (ATP synthase peripheral stalk subunit OSCP)
- BAG3 (BAG cochaperone 3)
- BCL7C (BAF chromatin remodeling complex subunit BCL7C)
- BRD3OS (BRD3 opposite strand)
- CBX3 (chromobox 3)
- CCND1 (cyclin D1)
- CCND2 (cyclin D2)
- CDC14B (cell division cycle 14B)
- COL4A3 (collagen type IV alpha 3 chain)
- COPS7B (COP9 signalosome subunit 7B)
- CPSF4 (cleavage and polyadenylation specific factor 4)
- CRTAP (cartilage associated protein)
- CXCR4 (C-X-C motif chemokine receptor 4)
- CXCR5 (C-X-C motif chemokine receptor 5)
- CYP1A2 (cytochrome P450 family 1 subfamily A member 2)
- DNAJC6 (DnaJ heat shock protein family (Hsp40) member C6)
- DUSP3 (dual specificity phosphatase 3)
- ENPP1 (ectonucleotide pyrophosphatase/phosphodiesterase 1)
- EPS8L1 (EPS8 signaling adaptor L1)
- FAM13B (family with sequence similarity 13 member B)
- FAM234B (family with sequence similarity 234 member B)
- FGFR4 (fibroblast growth factor receptor 4)
- GGCX (gamma-glutamyl carboxylase)
- HLA-DRA (major histocompatibility complex, class II, DR alpha)
- HNRNPH2 (heterogeneous nuclear ribonucleoprotein H2)
- HTR5A (5-hydroxytryptamine receptor 5A)
- HUS1 (HUS1 checkpoint clamp component)
- INF2 (inverted formin 2)
- INTS9 (integrator complex subunit 9)
- ITPR1 (inositol 1,4,5-trisphosphate receptor type 1)
- KNG1 (kininogen 1)
- KPNB1 (karyopherin subunit beta 1)
- LMO4 (LIM domain only 4)
- LOC100508797
- LSM14A (LSM14A mRNA processing body assembly factor)
- MAMLD1 (mastermind like domain containing 1)
- MARS1 (methionyl-tRNA synthetase 1)
- MIS18A (MIS18 kinetochore protein A)
- MSX1 (msh homeobox 1)
- NFYA (nuclear transcription factor Y subunit alpha)
- NPHS1 (NPHS1 adhesion molecule, nephrin)
- NPY (neuropeptide Y)
- OGT (O-linked N-acetylglucosamine (GlcNAc) transferase)
- ORC1 (origin recognition complex subunit 1)
- PAIP1 (poly(A) binding protein interacting protein 1)
- PTGDR (prostaglandin D2 receptor)
- SERPINE1 (serpin family E member 1)
- SOS2 (SOS Ras/Rho guanine nucleotide exchange factor 2)
- ST6GAL1 (ST6 beta-galactoside alpha-2,6-sialyltransferase 1)
- TMEM230 (transmembrane protein 230)
- TXNRD1 (thioredoxin reductase 1)
- WASHC3 (WASH complex subunit 3)
- YME1L1 (YME1 like 1 ATPase)
- YWHAE (tyrosine 3-monooxygenase/tryptophan 5-monooxygenase activation protein epsilon)
- ZNF365 (zinc finger protein 365)
- ZXDC (ZXD family zinc finger C)

Down-regulated or lower (52):
- ADCK2 (aarF domain containing kinase 2)
- AKR1C1 (aldo-keto reductase family 1 member C1)
- AKTIP (AKT interacting protein)
- ALDH6A1 (aldehyde dehydrogenase 6 family member A1)
- AP1M2 (adaptor related protein complex 1 subunit mu 2)
- ARHGAP15 (Rho GTPase activating protein 15)
- BACH1 (BTB domain and CNC homolog 1)
- BCAT1 (branched chain amino acid transaminase 1)
- BDH2 (3-hydroxybutyrate dehydrogenase 2)
- CALCB (calcitonin related polypeptide beta)
- CLDN7 (claudin 7)
- CLEC4M (C-type lectin domain family 4 member M)
- CMAS (cytidine monophosphate N-acetylneuraminic acid synthetase)
- COL10A1 (collagen type X alpha 1 chain)
- DHRS2 (dehydrogenase/reductase 2)
- DLEC1 (DLEC1 cilia and flagella associated protein)
- EHMT1 (euchromatic histone lysine methyltransferase 1)
- F11R (F11 receptor)
- FBXO38 (F-box protein 38)
- FXR1 (FMR1 autosomal homolog 1)
- G6PC2 (glucose-6-phosphatase catalytic subunit 2)
- GINS2 (GINS complex subunit 2)
- GMIP (GEM interacting protein)
- GOLPH3 (golgi phosphoprotein 3)
- HHEX (hematopoietically expressed homeobox)
- NR3C1 (nuclear receptor subfamily 3 group C member 1)
- PKP1 (plakophilin 1)
- PLP1 (proteolipid protein 1)
- PLS3 (plastin 3)
- PLXDC1 (plexin domain containing 1)
- PLXNA1 (plexin A1)
- PSMC6 (proteasome 26S subunit, ATPase 6)
- PTK2B (protein tyrosine kinase 2 beta)
- RPL18 (ribosomal protein L18)
- SIKE1 (suppressor of IKBKE 1)
- SLC22A1 (solute carrier family 22 member 1)
- SLC38A6 (solute carrier family 38 member 6)
- SLC38A7 (solute carrier family 38 member 7)
- SLC3A2 (solute carrier family 3 member 2)
- SOX11 (SRY-box transcription factor 11)
- SSTR3 (somatostatin receptor 3)
- TNFRSF4 (TNF receptor superfamily member 4)
- TRAM2 (translocation associated membrane protein 2)
- ZNF839 (zinc finger protein 839)
- ZNF862 (zinc finger protein 862)
- ZNHIT1 (zinc finger HIT-type containing 1)
- ZP2 (zona pellucida glycoprotein 2)
- ZPBP (zona pellucida binding protein)
- ZRSR2 (zinc finger CCCH-type, RNA binding motif and serine/arginine rich 2)
- ZSCAN12 (zinc finger and SCAN domain containing 12)
- ZSCAN16 (zinc finger and SCAN domain containing 16)
- ZYX (zyxin)
